Organism: Homo sapiens
Source: Harmonizome dataset Carcinogenome Chemical Perturbation Carcinogenicity Signatures
Set type: small molecule perturbation
Association: gene-small molecule perturbation associations by differential expression of gene following small molecule perturbation
Measurement: gene expression by L1000 assay

Increased expression (24):
PRR15L, ADGRE5, LCN2, PPARG, HERC6, CIAO3, BACE2, AMDHD2, NUDT9, HLA-DMA, LOC122526780, CARMIL1, CBR3, E2F2, HLA-DRA, GPER1, CCNA1, SNAP25, EGF, TAB1, DRAP1, KIF20A, TXNL4B, NFATC4

Decreased expression (28):
ZNF586, CCNB2, PPP2R5E, ZDHHC6, SCAND1, ZNF134, CASP7, C2CD5, LSM5, DSG2, TRIB3, HSD17B11, SLC35F2, GNAS, ZNF587B, FGFR4, RNF167, CCNB1, FASTKD5, TLCD3A, EIF5, MAP4K4, FABP5, NGRN, ZNF587,
ZNF551, TMEM109, PCNA

Gene set: CRCGN013_HEPG2_24H:C15
toluene diisocyanate 10.2 um perturbation at 24 h in HEPG2 (Carcinogenome)
